LJP005 HA1E 24H-LDN-193189-0.37
Homo sapiens, Enrichr library LINCS L1000 Chem Pert

Set type: genes differentially expressed after treatment with a drug or compound
Resource: https://clue.io/

Up-regulated or higher (31):
ASS1, CAV1, CCL2, CDKN2C, CEBPD, CITED2, CXADR, CXCR4, CYBRD1, FCGBP, FGF13, FGFR2, GBP2, H4C3, HSPH1, IFITM3, NELL2, NETO2, NIBAN1, PAN2, PBX1, PLAAT4, PXDN, RAD51AP1, SFRP1,
SOX11, STOM, TFPI2, TMSB15A, TPSAB1, UCP2

Down-regulated or lower (41):
- ACSL1 (acyl-CoA synthetase long chain family member 1)
- ALAS2 (5'-aminolevulinate synthase 2)
- BGN (biglycan)
- BHLHE40 (basic helix-loop-helix family member e40)
- CA12 (carbonic anhydrase 12)
- CDH11 (cadherin 11)
- COL1A1 (collagen type I alpha 1 chain)
- COL5A2 (collagen type V alpha 2 chain)
- COXFA4L2 (cytochrome c oxidase hypoxia associated subunit FA4L2)
- CYTH1 (cytohesin 1)
- ENC1 (ectodermal-neural cortex 1)
- EPHA3 (EPH receptor A3)
- FABP7 (fatty acid binding protein 7)
- FN1 (fibronectin 1)
- GADD45B (growth arrest and DNA damage inducible beta)
- HES1 (hes family bHLH transcription factor 1)
- HMGCS1 (3-hydroxy-3-methylglutaryl-CoA synthase 1)
- HMOX1 (heme oxygenase 1)
- HOXA5 (homeobox A5)
- IER3 (immediate early response 3)
- IGFBP3 (insulin like growth factor binding protein 3)
- INHBA (inhibin subunit beta A)
- INSIG1 (insulin induced gene 1)
- LEPR (leptin receptor)
- MAP7 (microtubule associated protein 7)
- MARCKS (myristoylated alanine rich protein kinase C substrate)
- NOTCH3 (notch receptor 3)
- PDGFA (platelet derived growth factor subunit A)
- PDGFRA (platelet derived growth factor receptor alpha)
- RCAN1 (regulator of calcineurin 1)
- RCN3 (reticulocalbin 3)
- SERPINE1 (serpin family E member 1)
- SERPINE2 (serpin family E member 2)
- SKAP2 (src kinase associated phosphoprotein 2)
- SLC1A1 (solute carrier family 1 member 1)
- SLC25A37 (solute carrier family 25 member 37)
- SNX7 (sorting nexin 7)
- SOX4 (SRY-box transcription factor 4)
- SULF1 (sulfatase 1)
- VCAN (versican)
- YME1L1 (YME1 like 1 ATPase)
